Organism: Homo sapiens
Source: Enrichr library L1000 Kinase and GPCR Perturbations
Set type: genes differentially expressed after knockdown, knockout, mutation or overexpression of the named gene
Resource: https://clue.io/

Up-regulated or higher (300):
EGR4, YAF2, TRPC4AP, ECE1, PRELID3B, ZNF44, RPLP0, HMGXB4, ZNF711, HTR1A, LRRC1, RFC1, H4C8, RGSL1, HYAL4, DTWD1, DDX5, RPRD1A, ITFG1, GK3, BLTP2, ETV3, DIDO1, B3GAT3, TMLHE,
MMP25, FMNL1, EIF6, PHKB, PHLPP1, HNRNPA0, ADAM5, TMEM156, CXCL5, RTEL1, CCDC57, TBC1D22B, RHOA, CREM, NUBPL, HPR, APPBP2, TAS2R13, ZMYND8, HOMER2, HNRNPK, ODAD2, KCNC3, FAM53B, CHST11,
PTPN6, SUZ12P1, EPHB2, ADAM20, SNRPC, HSD3B2, GATA3, SLPI, COX8A, YIPF1, RPL13, PRSS3, YARS1, LRRC15, PCDH9, IGH, HCG4, TMEM94, SMARCA4, CHAT, UNC5B, CNOT6, VAMP5, LCOR, TEX13B,
ACRV1, STK11, RPAP1, PSMC5, LZTS1, TUBA1B, RPL35A, KSR1, SCARB1, TPRA1, CPLX2, PLA2G5, SLC35A5, NDST3, IKZF5, MYCBP2, SYNGR3, SLC27A5, IFNA1, LIMS2, RPL36, HDGFL3, PRKD1, INPP4A, FBXL18,
TMEM267, ZER1, VSTM4, IGLV1-40, LLPH, CYP3A4, FAM224A, PPIE, CROCCP3, GUCY1A2, TRBC2, NSUN7, IRS4, ADD1, SEC61B, CT62, EIF4EBP1, FOXC1, FOXN1, ATOX1, GPX7, GLRA1, RPL15, ABCC8, BATF3,
TJP1, ARHGEF15, GPATCH3, DTNB, RAB31, AFF4, HECTD4, FAM216A, AGGF1, FBXL5, WNT8B, PPP1R2, PAICS, LUZP2, SYPL1, LAG3, MYLK, STAMBP, CXCL11, LYPLA1, ICAM4, PHF20L1, CDKN2D, ASPSCR1, LOC100131825,
CRIPT, CBX4, PNN, GUK1, ATP5MC2, MAP1LC3C, C2CD2, HFE, SHMT1, ACTG1, DBF4, SNX29P2, CHRNE, EIF1, IL5RA, CDC25B, CAMKMT, CBX2, ATP1B1, GTF3C4, ERF, GNB1L, CNOT8, ABHD18, ZNF227,
VN1R1, EIF2AK3, CRX, RNF17, ABCD4, FTL, LY9, MMRN2, GDF5, FAM168A, TAAR5, DHDDS, S1PR1, MCFD2, CYP2R1, TAPT1, CBX8, MTSS2, TFDP2, PIK3R4, ZNF428, SLC35H1, LSM14A, ZNF667, SLC6A2,
FBXW11, HNRNPH1, UPK3B, TNNT2, PMAIP1, KAZALD1, ST14, FSTL4, CLSTN1, ELK1, NOX3, INPP5K, NABP1, CATSPERB, CDS1, DOCK6, CDKAL1, HLA-C, SLC39A6, HIF3A, CSF3, H2AC13, ADARB2, SNHG20, NDUFV1,
RIMS1, JTB, DDX21, RELB, CAPRIN2, CXCL14, RBM48, RXRG, CCT6B, LILRA3, CEP164, POU6F1, CRYBB1, MCOLN1, ACSM1, SLC9A7, CYP2F1, STAT5B, FKBP8, SEC24D, ACKR2, GOLGA8H, ZNF652, PRDM1, TDP1,
CALCB, METTL8, PKNOX1, LRP10, DYM, SPINT2, LRIT1, ZNF146, CREBBP, TMED10, F3, COPE, RELN, OR10H2, GYPE, TREH, DUSP14, TMEM74B, ABCC5, PSMC4, LIPG, RRAGD, PCDHB17P, OPRM1, OR7A17,
IGSF1, C19orf53, HOXA4, MAPT, P4HA2, TOPORS, MAPKAPK2, MRGBP, MAPRE3, SLC25A44, N4BP3, OR2F1, TAF1A, SYN2, LUC7L3, COLGALT2, FIP1L1, RPS26, PRKDC, SGF29, ZMAT4, DDX51, PCDHA5, FAM8A1, WIZ

Down-regulated or lower (300):
ABCC1, ABTB2, ACAA1, ADRB1, ADTRP, AGAP2, AGO1, ALOX12P2, ALX3, AMHR2, ANKFY1, ANXA11, ANXA13, ANXA5, AP3M2, APOM, ARFGAP2, ARMCX4, ART3, ASPM, ATG5, ATP1B4, BCAM, BET1L, BICD1,
BICD2, BIRC2, BMP3, BNIP3, BRWD1, BTN2A3P, BTRC, C1QA, CACNG1, CAPN1, CAPN10, CCDC170, CCDC28B, CCDC33, CCNT2, CCT8, CD2AP, CD300C, CD4, CFAP44, CHRDL1, CLEC1B, CLN6, CLSTN3, CNGB3,
COG4, COL4A1, COLEC10, COPS5, COPS7B, CPA3, CPLANE2, CREB1, CRHR1, CRYBB2P1, CSF1R, CSTF2, CUL5, CUL7, CYFIP1, DAGLA, DCAF13, DDX1, DES, DNAI4, DNASE1L2, DPEP2, DPY19L4, DSCC1, DUSP13B,
DUSP21, DYNC1I2, EFCAB14, EGOT, ENPP4, EPB41L3, ERC2, ETV4, FAM32A, FAN1, FBXO21, FCER1G, FETUB, FEZF2, FLJ11710, FN1, GAB1, GABARAPL3, GDI1, GGT5, GHRHR, GINS1, GIPR, GLB1L, GLRA2,
GLS2, GLUD2, GNAT1, GPR3, GPR31, GPR63, GREM2, GRIK1, GSTA3, GSTCD, GSTT2, H1-1, H2BC15, H2BC21, HADH, HCG9, HHLA1, HMGB3P1, HOXC8, HTR1D, IAPP, ICAM5, IFNAR1, IFNGR1, IGHG1,
INO80D, ITPR2, KCNC1, KCNC4, KCNE2, KIAA0509, KIAA0930, KIF1C, KIF3C, KIR2DL1, KIR2DL3, KLF6, KLHL24, KLK14, KLRC3, KPNA1, LBR, LFNG, LILRP2, LIN28A, LINC00597, LOC100272228, LOC389906, LPAR4, LYRM1,
MAG, MAIP1, MAP2K7, MAPK11, MAST2, MEAK7, MED17, MED9, MEP1B, MIA2, MINPP1, MLC1, MLYCD, MOCS1, MOGAT2, MPC2, MRM1, MRNIP, MSL3, MTMR9, MTOR, MTR, MYH11, MYO1A, MYOZ1,
NAT1, NAT10, NDE1, NEDD4, NFKBIL1, NHLH2, NIT1, NKX2-5, NLK, NLRP2, NMUR1, NPHP4, NPY4R, NR2E3, NSL1, NUP54, NYNRIN, OCLN, OMP, OSTM1, OTOF, P4HA1, PACS1, PCDHA2, PDCD1,
PDE6A, PGRMC2, PHTF2, PITX3, PKD1P1, PKDREJ, PLEK2, PLPPR3, PNLIPRP2, POU4F3, PPIL6, PRIM2, PRPSAP2, PSG9, PSMC1, PTCD2, PTK7, QKI, R3HCC1L, RAD51, RAG1, RAPGEF1, RASA3, RASSF9, RBPJL,
REEP2, RNPS1, RPL27, RPL30, RRP1, RSPH6A, S100A3, SETBP1, SHPK, SLC10A1, SLC13A2, SLC1A3, SLC22A4, SLC25A1, SLC25A17, SLC25A38, SLC26A1, SLC28A2, SLC38A3, SLC5A7, SLC6A3, SLC6A5, SMPDL3B, SNCG, SNRPD3,
SPATA31C2, SPIDR, SPIN2A, SRGAP2, SRRM2, SRSF3, ST3GAL5, ST6GALNAC2, STUM, TAF6L, TANK, TEX13A, TEX28, TFE3, TFEC, TGFA, TLL2, TM4SF5, TMEM184C, TNIP3, TOR1AIP1, TPT1, TRIM46, TRPA1, TSG101,
TSLIG2, TSPYL2, UBE2D1, UBE2L3, UBXN4, UEVLD, UPK3A, USB1, USP49, VEGFC, VSX1, VWA7, WASHC5, WDCP, WDR12, WDR62, WNT11, XRCC3, ZCCHC10, ZNF287, ZNF3, ZNF395, ZNF556, ZNF675, ZWINT

Set: FZD1 knockdown 96h HT29
